Set: CRCGN015_MCF10A.WT.HP_24H:B10
Species: Homo sapiens
Database: Harmonizome dataset Carcinogenome Chemical Perturbation Carcinogenicity Signatures
Description: sulfuric acid compound with 2-methyl-1,4-benzenediamine (1:1) 100.34 um perturbation at 24 h in MCF10A.WT.HP (Carcinogenome)
Set type: small molecule perturbation
Association: gene-small molecule perturbation associations by differential expression of gene following small molecule perturbation
Measurement: gene expression by L1000 assay

Increased expression (1000):
HMOX1, CXCL2, FOSL1, ETS1, COMP, TICAM1, MYL9, PTGS2, NFKBIA, ATF3, PHKG2, CADM1, DFFA, HBA1, FCHO1, ULBP1, TGFB3, ABL2, PMAIP1, PAF1, TIMP2, GPR50, RFX3, RAB30, CXCL3,
COL11A1, SQSTM1, NFKBIE, LMAN1L, FGF5, TEX13A, KIF26B, PCDHB1, EPHB2, TNFSF18, GNB3, TNN, SNAP29, ITFG1, GPR32, ALOXE3, BMP4, FSHR, ACKR3, TAS2R7, GPATCH2L, IL33R, LY6G6C, SERPINE1, KCNG2,
WRNIP1, AGRP, LOXL1, IL1B, SULF1, MYEF2, KRTAP2-3, MC5R, GABRG3, TERT, MYCT1, DKK3, EGF, WIF1, RUNX1, EFCAB6, ADAM2, PROP1, GPR176, EFR3B, TOP3B, ZNF79, PPP1R15A, AFM, COLEC10,
PRAMEF10, ACVRL1, TCP10L, H2BC3, ANGPTL2, ABCG4, ZFPM2, PCDHGA11, GID4, JHY, AGPAT4, ZNF550, PLA2G2F, TEX15, CPLANE2, DNMT3A, CA5A, PSMC5, KLHL1, HSPA6, ART4, RAPSN, JCAD, KIR3DL3, LRTM1,
KLK10, DOT1L, IFT54, CABP5, F2RL2, HTR1D, LIN37, TEX28, C8B, ADAMTS13, CYP7B1, TNFRSF11A, DAO, BPY2B, IFNA7, PSORS1C1, BTG4, GADD45A, CDH12, ASCL2, NPBWR2, KIR2DS4, TENT4A, KCMF1, VN1R1,
TSHR, OR10H3, ZNF235, UCMA, HAO1, SART1, H2BC17, PRDM9, GJD3, CDH8, GAGE1, SCN3A, ECM1, RDH8, GNRH1, SIX6, SGCD, KIAA0408, TAS2R16, LGI2, OR12D3, OR2J3, NTN3, SHH, EPHB1,
PCDHB8, SOX1, ST8SIA2, BRSK2, CRYBA4, ADRA2B, KERA, SLC1A7, SOX14, ZNF154, MC4R, ACAN, INSL6, WASHC5, STON1-GTF2A1L, PPM1E, CACNA2D1, HAO2, DLX6, FGF23, ELL, OLFML1, OR2C1, PDE6H, ASCL3,
ZNF586, PCDHGA1, RLBP1, AMBN, PSG2, LILRB5, FAH, HYI, LCN1, SNED1, CLIP3, ZNF385D, BTNL2, PLIN2, RBPJL, CISH, OR10J1, ITIH1, BARX1, ADCYAP1, INHBA, ZSCAN2, KLF8, LOC100996750, CCR8,
CAPN11, PSMC3, USH2A, GUCA1B, GDI1, CIBAR1, TNIP1, AKR7A3, CHRND, THPO, OTOR, SMG9, CNMD, PYHIN1, NAB2, GHRH, SPSB1, BHLHE40, ERBB4, KLF6, KIRREL1, NHLH1, OVOL3, MLNR, ANKRD44,
PF4V1, PCDHA6, IL24, INHBC, PGLYRP4, TENM3, CSRNP3, PHAF1, AANAT, HCN4, GNA15, CACNA1F, MSX2, CHRNB4, GABRA4, ACKR5, DYRK3, PRH1-TAS2R14, CYTH2, COPZ2, IFNA5, GRAPL, POLR3C, LINC02854, TREX2,
SLC25A30, EXOC6B, PDCD1LG2, TACR3, ENDOU, MYL4, HYOU1, SLC6A9, PDGFRA, TEP1, NPVF, LOC102724652, EPS8L1, ZNF549, NPHP1, TAS2R3, TRPV5, DOK5, RRH, CNTFR, TAS2R8, TAS2R13, SOCS2, TAS2R4, PRKG1,
UCP1, AP4E1, RFPL3, DENND4A, MASP1, MYBPH, PLEKHM1, FBXL7, STARD5, WDR46, LRRC15, OR1G1, DRD3, HIC1, ARHGEF15, TAS2R9, PTGIR, KRTAP9-9, RUNX1T1, P2RY4, GDAP1, OCM2, ATP8B3, NALF1, KRTAP1-3,
FRMPD1, TPO, CLEC4M, GADD45B, CDK3, TRIM49B, ANKH, NPC1L1, NKX2-1, UBQLN3, SPO11, H2BC21, TBX4, STMN3, MATN1, NEUROD4, CHODL, EGFL6, H2AC7, NDST3, RELB, SPIN2A, SOX18, KLK12, IGFBP3,
CHIC2, PPP4R4, SLC30A4, OR7C2, HINFP, ANO2, RGCC, ZNF507, OPN1MW3, RORB, FSCN2, GNL1, PROZ, KRT83, OR2J2, TTC21B, CA5B, GHSR, GSTT4, NEUROG3, OR12D2, IFNA10, RFX4, GRIN2B, CFHR5,
ZNF682, ALPG, GPR45, FZD1, BDKRB1, GRB7, CCKAR, TSBP1, CASR, POU6F2, DGKE, C8G, H2BC11, MCHR1, PSG11, HTR1A, DIAPH3, NRG1, RAMP2, NEUROG2, AEBP1, TEX12, IL5, ADAMTS12, IFNA8,
CNGB1, SDF2L1, AMELX, RPS6KA2, CSF1, SCN8A, CLDN11, COL8A2, CRLF2, IMPG2, ISG20, AGTR2, KITLG, FGF22, PCDHGA9, MYL3, OR2B2, DCHS1, ADM, TAL1, OR1D2, FBXW10B, PODNL1, NHERF2, MTMR10,
H2BC15, GJA9, ZNF234, EPHA3, GPR68, PKDREJ, GPR75, IKZF3, SEMA3D, ARID5B, AIPL1, RNF17, CLDN17, VSX1, IFNA2, GJB4, TRIM46, OR10H1, TRIM49D2, HPX, RIPOR1, CERK, EGLN3, PREX2, PPEF2,
IFNA16, HECW1, S100A5, DCC, CA6, ANGPTL3, SPATA6L, CLDN14, MAGEB3, FETUB, RHOG, NMUR1, AMPH, DNAH2, AVPR1B, CYP4A11, DRP2, SLC34A2, ADAM18, MMP9, SEMA5A, GRIP2, OTC, GRID2, EYA3,
CHRNA3, DNAI4, CDON, NCF2, PTH1R, PMFBP1, NHLH2, TWIST1, NMBR, HPSE2, GH2, ZNF280A, PRRX1, PHF13, CFAP68, DIO3, CETN1, CENPO, CYSLTR1, OR7E24, MMP17, PSPN, TLX2, PCDH17, RNF25,
CCDC30, GYS2, PKLR, FGF6, SCT, RDH16, LBX1, HPS1, NABP1, KCNA1, DNMT3L, MMP1, HABP2, PAX4, KCNV2, TEF, STX5, AMELY, PCDHGA10, FGFR4, SLC4A5, ZNF780B, IQSEC3, NFKBIB, H1-5,
PLG, GLRA3, ONECUT1, OMP, TREML2, ARR3, CACNG1, ANGPTL8, GNG13, RND1, SIRT4, TLL2, GCM2, DLX2, ZNF407, IFNB1, GNAT1, FCGR2B, HYAL4, TBX5, CRX, DRD5, CRELD2, SNAI1, TMEM40,
GEMIN7, PTPRB, FRMD1, ANKRD37, SOX5, LOC107987479, TRIM13, C5AR2, PLA2R1, APOL5, KCNC3, ZNF81, B3GALT1, CUBN, GRM6, OR2W1, SLC16A8, EMILIN2, GLI2, CDKL5, PCDHA9, CYSLTR2, DPYSL3, TAS2R10, GRIA4,
FGF8, ZNF471, ANKS1B, ZBED2, LRIT1, LCOR, ST6GALNAC5, ANP32D, ABHD4, HCRTR1, GPR85, FLT4, SV2A, FAM163A, TIE1, KCNH6, SLC4A8, KIR2DL4, FAABTP, LOC102725023, PAX3, H2AB2, EDC3, ADGB, OR7C1,
BRDT, TRPC6, PRDM12, NOX3, CRYGA, OPRK1, LPA, RFPL1, CACNA1S, TUBA8, FAM135A, IL1R1, MACO1, OR3A1, CTAGE1, TBCEL, PITPNM3, KRT12, GOLGA6B, CRB1, LGALS9C, ARHGAP28, LYZL6, IL22, HAND1,
HIF3A, OVOL1, GFRA4, SYNPO2L, TAAR2, HTR3B, RHOH, TIGD6, UBTD1, ARID3B, IFNW1, EIF2B2, EPYC, PTTG2, SSX1, RCBTB2, POU6F1, CACNG4, NEB, KLF3, DGCR6L, ZNF442, CYLC2, PRELP, ESM1,
LOC102723996, PBOV1, RAP1GAP, CD248, KCNA4, ZBTB17, PRDM1, RPA4, TTC22, MYH13, PAX7, PDE12, GNRHR, RUBCNL, STAB2, AFAP1, ZNG1A, MSH4, TRIM3, ADORA1, VTN, NECTIN1, BFSP2, MMP2, CHRNA6,
ZNF711, KCNH1, RAB21, TRPM1, EMX1, GRPR, SLC13A1, RGL4, NYX, GALR3, KLK13, MRPS18A, PDE6C, GNRH2, DOCK5, TAC3, POU4F3, UTS2, ICAM1, KRT38, NOP53, OMD, GLRA1, ZNF157, TPSG1,
CDH20, LUZP4, ZNF250, GTPBP10, RXFP3, GRIK4, CDX4, TIPARP, AURKB, CIAO3, ZNF80, GALR2, ADAM21, CAV1, ZXDB, TBXA2R, USP29, CDPF1, CELSR1, MYH15, SLIT3, SLC14A2, PTPN21, SCN11A, CSF3,
SLC7A2, GBX2, ACHE, CYP3A7-CYP3A51P, H2BC6, ASMT, HSF1, STX4, SLCO3A1, KIR3DL1, CNTN5, SIGLEC6, HOXD3, PSG3, FOS, SLC22A13, CAPN9, WNT3, RAB3B, NCR1, MORC1, SPATA17, PPEF1, IMPG1, SH2D2A,
TSPO2, OR52A1, CEP41, OTUD7B, ADRA1A, FAM13C, IL5RA, PCSK1, SEMA3E, MTNR1A, H2BC9, WFS1, PROX1, ADCYAP1R1, CPLX3, IRS4, ZNF460, HTR1E, ADCY10, ACRV1, DPYS, SLC5A4, SPINT4, DDX19B, CASP10,
GPC1, TAAR5, DEDD, RGSL1, BMP8A, WNT4, SPACA1, FOXC2, PTPN1, GNGT1, BTC, SOX2, ZNF674, NUAK2, IL12RB1, GDAP2, KCNJ2, SLC27A6, PRDM13, NGRN, TRIM10, TFDP3, CACNB1, SYTL3, TMEM143,
CYLC1, R3HCC1L, NRCAM, GPRC5D, PDGFB, KCNAB3, CDH9, TSSK1B, CRISP2, ALOX12, PEX16, LALBA, SLC26A4, SLC5A12, MAGEL2, KRT35, SLC22A8, DIPK2B, SERPINA6, SCN4A, FRMPD4, BMP2, SENP7, MMP24, TRHR,
NTF3, NHERF4, CHRNE, ADAMTS9, DUSP21, MAGEB1, TFF3, COL5A3, COL14A1, CCDC144A, SLC66A3, H3-4, ZW10, SLC5A2, GRK5, ZNF225, AOC2, PKIA, CCR9, CRHR2, GSC2, PPARGC1B, TSHZ2, CLK3, GPLD1,
ATOH1, ZIC4, GNAT2, FICD, INSRR, HOXB8, OR2F1, FILIP1L, AVPR2, PALM, HSPB3, NTN1, NOTCH4, GTPBP2, PRKCE, CRYBA1, SARM1, GPR15, ADAM20, GPR21, SLC9A5, IRF1, ALX4, OR7A10, VGLL1,
GTF2IRD2B, PPFIA2, ADH1A, OR1A1, ANKRD34C, BMP15, RIC3, SLC25A31, DOK2, GPR12, ICAM5, ADRM1, CNNM1, CYP2C19, GAB2, THRB, H3C7, DAB2, CLIC3, AICDA, CPAMD8, HDLBP, FOXD3, LMX1B, PTPN7,
ADAMTS6, ZNF701, RBMXL2, MC3R, GPR173, NPY2R, MAPK11, PEA15, CHRNB3, NRP2, SPAM1, IL12A, MROH9, TREM2, CADM3, NACA2, OR2F2, PCDH7, MELTF, GK2, MYF5, CHN1, ACKR2, ZBTB33, DOCK10,
PDGFRB, APOE, SLC22A6, LRRK1, PCDHA2, OR3A2, MGAT4C, IFNA1, ASXL3, P2RY6, FHL2, ESR1, HBB, RTN2, NPY4R2, GAL3ST4, COL9A1, RAG2, POU4F2, PPARA, CACNA1G, PELI1, ID2, KRT32, TBX6,
GRIK3, GRIN2C, KCNK12, CTNND2, GRK3, AJAP1, ADAM11, IL9R, PHOX2A, KRTAP1-1, ASCL1, CALCR, SCGB2A2, ZIM2, PFKFB3, PTGDR2, ODAD2, NACAD, PON1, CNTLN, SPICE1, RAD21L1, CCT8L2, OR2B6, UNC5C,
TRHDE, SMIM40, COL19A1, GJA8, RGS16, HAND2, XCR1, SHCBP1L, OR11A1, KDM6B, ADTRP, CREB1, ZNF440, SSTR1, IL4, CHAC1, PAMR1, APCS, ISLR, ZNF557, PURG, NKX6-1, NDUFAF5, UGT1A8, UMOD,
ATXN3L, SLC2A4, SH2D3C, MTRF1L, KCNQ4, G6PC1, MSTN, CFHR3, LATS1, SLC26A1, BAMBI, MYH4, FSTL4, FOXE3, TRMT9B, ANK2, TAF6L, RSPH6A, KHDC1L, ACTL7B, CDY1, TLL1, PI4KA, FLT3LG, PACC1

Decreased expression (1000):
UBE3C, GLOD4, SNX6, SACM1L, MYC, FASTKD5, IARS2, ACOT9, HDAC2, TIMM9, LBR, LPGAT1, DDIT4, CCNB2, DCK, HOXA5, UQCR10, PARP1, B4GAT1, PCNA, DERA, KIF14, TARBP1, NLRP4, DSG2,
TXLNA, LDHD, C2CD5, INTS3, TM9SF2, CPNE3, SUV39H1, CCNA2, THAP11, CD58, HOXA10, PLK1, RNASE7, BLCAP, POLR1A, ADO, ELOVL6, TATDN2, RPIA, DNAAF2, GTF2E2, AFG3L2, YTHDF2, TSPYL1, GET1,
SYPL1, FKBP14, CDKN1B, CD81, UNC119B, TOP2A, XPO1, PPP1R8, SEMA4D, ADI1, GTPBP8, SDHB, TSPAN3, TCTA, MAP3K4, MGST2, POLE2, ERMP1, ANXA7, NPR2, RPA3, WDR82, PSMB8, ARL6IP5, ABCE1,
SKIC2, LDHB, SCAF8, MLEC, CDC25B, THUMPD1, GTF2A2, COG7, KDM3B, MRFAP1L1, CNPY2, BST2, ZBTB24, RSAD1, PPP2R3C, CDCA4, OXA1L, ATMIN, NPTN, SUPT16H, ZNHIT3, TSPAN14, PPID, SLIRP, PCBD1,
TMEM168, SLC22A5, MED23, PPA2, CRK, DDX42, PRPS2, SESN1, ISCA1, CRTAP, PIK3R1, TASOR, UBP1, RBM14-RBM4, TSPAN6, OXCT1, SPPL2A, ATP1B1, SHOC2, KHDC4, MOAP1, STARD7, PHF2, CRLF3, TMX1,
SEC23A, ADNP, CAPN7, PCCB, GGNBP2, PIP4K2B, TSPYL4, PARP2, TGFBR2, PDSS2, CLTC, DCLRE1A, JADE1, USP14, CNDP2, PSME1, TM2D3, NEDD8, ZNF189, RPL36AL, EAPP, RBM23, RYK, BTBD1, CYCS,
NOL8, COASY, TM9SF3, THAP1, CTR9, PRPF4, NIPSNAP2, TFB2M, AP5M1, TOMM70, ZNF106, FABP5, ALDH18A1, FZD7, RSPH10B2, RANBP6, MSL1, HSPA14, TMEM87A, COG2, MAT2A, IBTK, SSR1, SETD1B, OXSM,
SNUPN, NR1D2, NUP133, TRIAP1, ACP6, BTN3A2, HNRNPH2, B4GALT5, CST3, NNT, GALNT11, CNIH1, HNRNPA2B1, UFL1, KRR1, CRYZ, PLAC8, HOXA10-HOXA9, CHSY1, PRKAG1, LCMT2, APOO, YWHAB, UBR7, RPS26,
KIF20A, XYLT2, LEMD3, ATP5IF1, COMMD3-BMI1, SACS, SNRPB2, NPC2, DNTTIP2, METTL17, SEPHS1, HEXIM1, GTF2H5, MKRN2, KANSL1, PPIP5K2, ATP1A4, USP7, RRAGA, ZC3H4, SLC25A36, AKAP8, TM9SF1, ADRB2, NUDT6,
ZNF443, APPL1, SYNE2, TBC1D4, C1QBP, DAG1, ZNF146, SRPRB, RBBP4, CAB39, TRPC4AP, SNAPC1, TTC19, ARL6IP1, PCYOX1L, BICD2, ALG6, C1GALT1C1, TXNDC9, OXLD1, GRSF1, NDUFA1, ERO1A, PTER, TRAPPC8,
DLGAP5, LAMTOR3, HDAC1, FAM168B, TRMT11, ANKRD17, GMPR2, TVP23B, FAM216A, BTBD3, ALDH9A1, IMPA1, IARS1, CD164, ZBTB38, STMN1, SECISBP2L, ERBB2, POLR2M, WDR3, ASF1A, TMEM267, PTGES, GLB1, BUD23,
UBA3, PTCD3, RNF220, SS18L2, TEFM, NIT2, FKBP3, LDLRAP1, ERH, MRPS22, CPVL, UTP3, RWDD1, ACYP1, SUN2, UBE2E1, ACTR6, MTDH, ASAH1, KIF5B, SRFBP1, MRPL33, CDC23, SPATA20, ITGAE,
ANAPC5, COQ2, NDUFC1, POLR3E, COQ8A, M6PR, SBNO1, MAGEF1, WDR6, TOP2B, CDK4, MCM3, VPS4B, CDC123, KANSL2, MOGAT2, SSBP1, RFK, PYROXD1, TSKU, TRMT61B, H2AZ1, ZDHHC6, PSMA4, RAI1,
APMAP, CASC3, NUCKS1, NUP210, CTPS1, TMCO1, AP1AR, LSM2, HAUS4, TSNAX, GPBP1L1, MRPL58, RNMT, PPIC, POLE3, UGCG, ACTR3B, RCAN2, RARRES1, TMEM11, DBF4, RIOX1, GEMIN2, AGPAT5, RAB22A,
PRKCB, POLR2B, THAP12, NLRP2B, PPP2R2A, NUBPL, WIPF2, MGA, CNOT7, CAPZA2, MRPL16, CEBPA, ZDHHC7, SNRPE, NDUFA8, SIX1, VRK1, TOR1AIP1, LRP10, RPS6KC1, AURKA, MIS18A, GMFB, OGFRL1, HNRNPR,
FBXO9, IQGAP2, PARG, RMI1, SKAP2, UAP1, SLC25A2, MIS12, DUS1L, RHOT1, FRAT2, VOPP1, PALS1, MACROH2A2, MPHOSPH10, ARFGAP3, MPZL1, CBX3, TXNIP, TMEM33, SRP54, SPTLC1, RPL36, OXSR1, UBB,
HMGN1, ARHGAP19, CENPA, UBL3, TMEM187, NME3, ZMPSTE24, RTRAF, NISCH, SLC44A4, TM2D1, BDH1, FASTKD1, HACL2, ATP6V1G1, SNRPF, GOLGA3, GZMK, NDUFB1, P4HTM, RPRD2, PSME2, NEK4, PLS1, MED24,
IPO5, ZNF451, SNX24, TDP1, ARMCX5, COQ3, HSD17B12, EPRS1, WDR37, MAD2L1, TACC3, POLR2F, INTS13, RBBP5, TFAM, ZNF14, SLK, HHAT, LYSET, PUM1, MAPK6, NRIP1, SRSF3, NACC2, VGLL4,
POMK, TCFL5, ASCC3, RETREG3, PDHB, RPL26L1, WDR11, DCP2, ABCF3, TOMM20, REPIN1, NUSAP1, SMARCD2, EIF5, CSTF3, RTF1, HOXC6, VPS26A, LYRM2, SORL1, SP3, MRPL34, GYS1, ATP5MC1, POLG2,
AREL1, DEPDC1, CCDC59, DDB1, MAVS, RBBP7, ETNK1, CKAP2, PARP4, NPY, HLTF, BUB3, DDX6, MRPS35, MRPS7, MKKS, DLAT, SLC26A2, MINDY1, DPM3, PMPCA, PCF11, COX15, LTBR, XPO6,
FLOT2, CREG1, CDK2AP1, PSMG1, GCA, GNG10, LARS1, CMPK1, HSD17B11, NEMF, STX16, SEC23IP, LRRC47, GALNT1, ZNF629, PPP1R3D, ATP6AP2, TMEM186, OSBPL8, LRBA, USP33, HMGN4, KRT10, PROM1, G3BP2,
SGPL1, LASP1, CEP192, SLC19A2, TMEM9B, BRD3, ECI2, PCMT1, MAGED1, MAK16, CDK7, SLC25A13, GAR1, PRNP, C2CD2, MRPS30, NAE1, ATP5MF, CDC40, CDCA3, TOR1B, EXD2, BNIP2, MRPS15, FBXL5,
SERF1A, UQCRC2, CIRBP, S100PBP, SRSF2, INPP5A, MCM9, WDR43, LEPROTL1, HACD2, ARGLU1, CCL19, ACSL1, JARID2, SEH1L, PEX12, LSM8, CDKN3, SUCO, REST, LYRM1, RLIG1, TAF11, HNRNPF, IFRD2,
INPP5F, BCLAF1, SKIC8, ORAI3, U2SURP, TMEM43, WDR83OS, MRPS33, ZNF518A, SPOP, TSEN2, HADH, CMTM6, GEMIN4, PRDX1, PLSCR1, NDUFV2, P3H4, GCSH, SLC16A7, PPP3CB, KDM1A, SOAT1, TRAPPC4, LSM3,
G3BP1, MSL2, NEK2, AKAP10, TCEAL1, TRAPPC3, CHPT1, R3HDM2, HMGN3, PJA2, GOLGA7, COX6C, PPP1CC, REV3L, NEK9, GOLGA8N, COPB1, FRG1, BIRC5, ACTG1, CCNC, TLE1, PDZD8, HDAC4, SLC25A46,
ATP1B3, YRDC, NDUFS5, SOD1, EIF4B, LAIR2, PSMG2, GOLPH3L, GMCL1, OAT, ITGB3BP, CCNG1, HERC6, SLC35D2, SRSF9, ZNF783, DEK, CDC50A, VAPA, SMIM10L1, DENR, ZMYM1, ELF2, TSPAN31, HDDC2,
SUSD6, PIAS3, RNF139, CCT4, ZNF226, ADH5, SCML1, DPY19L1, TBC1D3G, PIK3CB, BAZ1A, CYFIP2, METTL18, HIGD1A, AKIRIN1, EMC7, PTPRA, PTPN12, ESF1, ERI2, NIPSNAP1, ENTPD6, SELL, CYREN, EBNA1BP2,
BOLA1, PSMA3, LGALS3BP, NAP1L4, OSBPL1A, FAM193B, MPHOSPH9, COPS4, BMS1, RPP38, VAPB, PRKCH, GNL3, PRRC2B, NDRG3, USP1, PGM1, CHMP7, TBC1D9B, ANP32E, ABHD10, ZBTB11, MCUB, SRSF8, GOLGA8A,
TAF7, BAG5, PUM2, NIP7, RDH11, SNX5, FAM222B, PSMD10, CSE1L, CKAP5, FXR2, ZMYM4, CUL5, MED21, UTP11, UQCRH, ARF5, TBP, POLR2K, PCTP, ZC3H11B, POLR2H, BICRAL, MIDEAS, SF3B5,
CETN3, B2M, ARPC5, AKR1B1, BAG2, TBL1X, TMEM126B, MAT2B, FAM53C, DHRS11, YTHDF3, DHRS4, GRB2, DHTKD1, EIF4E, ARPC1A, ATP5MJ, SDR39U1, DARS2, HMGXB4, RHEB, UNC50, DCTN6, PPP1R26, CEP76,
SELENOT, THOC1, PRMT5, PPARG, NSA2, SLC25A32, NAA15, EZH2, PRRC1, NOP56, NCBP3, CDC7, GSTA4, LXN, PRMT3, IPCEF1, TMEM230, PRUNE1, ASB13, MYCBP, RNPS1, NOL11, FOXC1, OSTM1, NAA35,
KBTBD11, TBK1, CUL2, ATRN, TRA2B, NFS1, TUBA1B, AUH, MARCKSL1, NOAZFP, LIPT1, ADAM10, HOOK2, KAT7, RNPEP, HSPE1, SET, LARP4, SLC27A5, FUCA1, PAIP1, ATP6V0E2, PAXIP1, SNRPD2, FASTKD3,
AKAP11, MNAT1, EGLN1, BMPR1A, SYNRG, MVP, CCNF, PARN, FAM32A, ATP13A3, TM7SF3, PSRC1, ASDURF, SEC61A1, EHBP1, GANAB, CUL1, GOLT1B, INTS8, MRPL46, TOMM6, SYNGAP1, ZBTB35, RBM47, ANP32B,
SERINC3, PHB2, ITPA, GCNT1, ACSL5, CAMLG, IMPA2, CSK, TIMP1, AAR2, TMEM38B, PIGH, SAV1, SEPTIN9, XPNPEP1, NBPF10, LRRC20, SNRPB, CBR3, EMC6, NUP43, GAPVD1, PUS7L, ARPP19, PLEKHB2,
PPP1R2, ZNF185, SPRY2, ABITRAM, TP53, SF1, MAP3K5, ZNF274, TUFM, USP22, SMARCE1, UBE4A, BLTP2, EMC8, GPATCH8, KMT5B, LOC124907090, METTL9, NUDT3, RSRC1, MED4, MEX3C, NR3C1, DPM1, RBM12,
NUDT9, MRPL19, SLC27A2, PRKAR2A, GPD1L, LYPLA1, EIF2AK2, GSAP, BBX, CENPE, PIK3R4, HLF, RANBP2, BCL11B, CD151, LUC7L3, PALB2, SEC16A, SKP1, ZMYND11, STK26, SFPQ, SCGB1D1, PTP4A2, NIF3L1,
MDH1, GZMA, RPS6KA1, OSGEPL1, SRSF7, TOB1, RAN, GPN1, SDHC, MEPCE, UBE2D1, TMSB4X, WDR12, ZBTB25, ADSL, SON, TEX264, SNRPG, PPP2R5A, SCAP, MYO5C, SPTSSA, AKAP7, KIF4A, CDC42SE1,
NELFB, VCP, URI1, LETMD1, GDE1, COA3, PPCS, TWSG1, DPY19L4, NCOA6, PNISR, ODAM, MACF1, ACTN1, DNAJC10, VEZF1, ZMYM3, PPM1H, ADNP2, THYN1, PHKB, LSM7, CDK1, PILRB, SPG7,
TWF1, ARL10, ENTPD4, UQCRFS1, LTF, SPX, ATP5F1B, IPO7, FKBP10, ATP5PF, SPCS1, GPSM2, RWDD3, RBM39, WSB2, PLA1A, SEPHS2, NPEPPS, CHST10, UQCC1, TSPO, SELENOF, USO1, LARS2, GADD45GIP1,
TRIOBP, MRPS16, MATR3, MED28, ZNF83, ARB2A, DPP8, RPS15A, ENTR1, LY75-CD302, PTPN3, RESF1, URM1, SIGLEC15, SLC31A1, GET3, ZNF862, VLDLR, PEX3, CWC25, CDC20, HNRNPK, SRSF5, MTPAP, NME4
